# GSE195786 0 V 1 CISPLATIN MOUSE

Organism: Mus musculus
Source: Enrichr library RummaGEO DrugPerturbations 2025
Set type: genes differentially expressed after treatment with a drug or compound
Resource: https://rummageo.com/

Up-regulated or higher (301):
Stk25, Phyhd1, Myh7b, Sigirr, Npdc1, Sbno2, Lpo, Slc37a4, Rac3, Bcl3, Nxnl2, Tcirg1, Ptprh, Cdc42ep1, Cirbp, Aup1, Nup58, Dtx3, Akr1a1, Rcc1l, Pgd, Vars1, Cblc, Igflr1, Ltbr,
Pts, Dlgap4, Gtf2a2, Ssh3, Rhou, Arrdc1, Shfl, Trpv6, Pwwp2b, Cfp, Coro2a, Ifi35, Pla2g12a, Il17rc, Crip1, Elf3, Pabpn1, Flot2, Bag2, Mycl, Tnip2, Arl2bp, Nubp1, Gadd45a, Syt2,
Mchr1, Tmem131l, Tekt4, APOBEC3H, Blvrb, Trpv5, Gjb1, Cd14, Cldn4, Aen, Aard, Hap1, Rara, Vmp1, Mfsd6l, Arpc1b, Cep85, Samd14, S100a16, Arrdc2, Il18r1, Mov10, Ppfia4, Pdpn, Clic1,
Cuzd1, Lgals3, Ankrd22, Rnf121, Ccdc28b, Irf1, Rexo4, Edn1, Entpd2, Plppr3, Arl4c, Itga2b, Bbln, Hook2, Rhbdf1, Fbxl6, Dapp1, Jak3, Ankrd23, Syne4, Pkmyt1, Pcdhgc4, Hdac7, Slc35g2, Morn3,
Dhrs13, Psmb10, Egln2, Tspan11, Npsr1, Macroh2a2, Elmo3, Jund, Psme2, Cyb561, Zfp697, Lcn2, Cfi, Kctd19, Gdf15, Desi1, Fbxw9, Rasd1, Med8, Nucb2, Slc2a6, Zfp1, Dennd6b, Cldn3, Plgrkt,
RNASET2, Rexo2, Prdx3, Cimap1b, Krt84, Insl3, Ly6e, S100a11, Csf1, Bcam, Miip, Hr, Gjb3, Dctn2, Tead3, Tm7sf2, Rpain, Sapcd1, Junb, Acan, Rcan1, Mtnap1, Mgat4b, Tyro3, Rab19,
Rnf114, Plp2, Med9, Map3k1, Nras, Tor2a, Galnt12, Aspscr1, Pik3ip1, Kel, Trpv4, Cbr3, Sphk1, Edaradd, Apbb3, Sptlc2, Sharpin, Pck2, Dennd4a, Kif5c, Sh3bp2, Chmp6, Noxo1, Ddah2, Prtn3,
Srpk1, Zbtb42, Lgals3bp, Mdp1, Trank1, Hmga1, Galns, Socs3, Ppm1j, Slc25a28, Slurp2, Satb1, Cfb, Pdlim3, Fcgbp, Fam20c, Palm, Nav1, Habp2, Osbpl7, Sofu1, Hmgb3, Rassf7, Tspan17, Tecrl,
Id1, Fap, Get4, Depp1, Armc10, Cnih2, Nr1h2, Ccdc148, Slc5a9, Unc13d, Naprt, Snapc2, Slc7a3, Zfp414, Thap3, Fam241b, Ssbp4, Hip1r, Slc40a1, Ctxn1, Ttc39a, Aprt, Fance, Ap1s1, Dpp3,
Plekhg6, Scnn1b, Ntn5, Cracr2b, Gsr, Krtcap3, Prr15, Smim1, Ldhd, Flot1, Muc1, Msln, Ogfr, Il17re, Plekhm1, Adora1, Mrpl33, Pcbp3, Tmem243, Ephb6, Dcaf15, Guca2a, Samd10, Hddc2, Ky,
Tmem240, Fes, Mal2, Cldn7, Ociad2, Tspan33, Tspan15, Smim38, Lgals4, Gramd2b, Uba7, Slc75a1, Irf9, Znrf1, Spp1, Crisp1, Adgra1, Wdr4, Whr1, Lamc1, Sting1, Msh5, Psmb8, Rfc5, Mthfd2,
Eri3, Sbsn, R3hdm4, Cdsn, Dcdc2a, Psmb9, Oat, Mapk13, Gadd45g, Epcam, Zdhhc18, Gcsh, Sema4a, Tapbp, Coro1b, Prr5, Myd88, Sema6b, Foxp4, S100a14, Cep63, Chd9, Swsap1, Cbx6, Steap1,
Tmem102

Down-regulated or lower (400):
Abat, Abca9, Abcc9, Abhd3, Acad11, Ackr3, Acss2, Adam12, Adam22, Adamts2, Adamts20, Adamtsl1, Adcy5, Add3, Adk, Adrb3, Aebp1, Ajap1, Alas2, Als2, Amfr, Angpt2, Angptl2, Ank, Ank1,
Ano5, Anp32e, Antxr2, Ap1s2, Apba1, Aplp1, Arhgap20, Arhgap24, Arhgap26, Asphd2, Aspn, Atp2c1, Atp6ap2, Bgn, Bmp2, Bmp2k, Btbd3, Ca8, Cacna2d1, Cacybp, Cald1, Cavin2, Ccdc126, Ccdc68, Ccdc80,
Ccnd1, Ccng2, Ccpg1, Cct6a, Cd180, Cd302, Cd53, Cdc14a, Cdh11, Cdyl2, Cenpn, Cep170, Cfh, Clec11a, Clstn2, Cmklr1, Cnst, Cntn1, Coch, Cog6, Col12a1, Col15a1, Col3a1, Col6a3, Colec11,
Colec12, Cpeb3, Cped1, Crim1, Csgalnact1, Cxcl12, Cyria, Daam2, Dchs1, Ddr2, Ddx10, Ddx4, Degs1, Dennd2c, Dhx9, Dipk2a, Dnajb4, Dnajc12, Dner, Dock4, Dpyd, Dse, Dst, Ecm2, Edrf1,
Egflam, Emilin2, Eml1, Enpep, Entrep2, Epb41l2, Epha4, Ephb1, Ephx2, Esf1, Etv3l, F2r, Fam107b, Fbln5, Fgf7, Fhl2, Fibin, Fli1, Flrt2, Flvcr2, Fmn2, Fndc1, Frem1, Frmd3, Frmpd1,
Fzd1, Galm, Gata2, Gcat, Gdf7, Gfod1, Gfpt2, Gja1, Gmnn, Gna14, Gng2, Golim4, Gpc5, Gpc6, Gpm6b, Gpr34, Gspt1, Gucy1b1, H1f1, H1f4, Hacd2, Hcar1, Hdhd2, Heatr5b, Hectd4,
Hecw2, Hipk2, Hmcn1, Hsd17b12, Hsf2, Hsp90aa1, Hsp90b1, Hspa1a, Hspa4, Hspa4l, Hspa5, Hspd1, Hsph1, Hycc1, Idi1, Igf1, Igfbp5, Il15, Ildr2, Inpp4b, Insrr, Iqub, Irak3, Itga1, Itga8,
Itpkb, Itsn1, Jam2, Katnal1, Kbtbd8, Kcnd2, Kcnj9, Kdm1b, Khdrbs3, Kifbp, Kl, Klhl13, Klhl14, Krr1, Ksr1, Lama2, Lama4, Larp6, Layn, Ldb2, Lhfpl3, Lhx3, Lmbrd1, Lmo7, Lpin2,
Lrp1, Lrpprc, Lrrn3, Lrtm2, Ltbp1, Ltbp4, Mafb, Magee1, Magi2, Mamld1, Map1b, Mc4r, Mccc1, Mdn1, Meis1, Meox1, Mertk, Hgf, Mgam, Mipep, Mkks, Mmp13, Mmut, Pfn2, Msn,
Mtmr4, Mtr, Myo5a, Myoz1, Myrfl, Naalad2, Nbr1, Ncoa1, Negr1, Nek10, Ngf, Nhlrc4, Nid1, Nin, Nmbr, Arc, Npy1r, Npy5r, Nr3c1, Nrcam, Nrp1, Nt5dc2, Ntn1, Nuak1, Nudt15,
Nutf2, Ogn, Olfml2b, P2ry14, P4ha1, Pacc1, Palld, Papss2, Pard3b, Pard6g, Pclo, Pcolce2, Pcyox1, Pde3a, Pdgfra, Pdia4, Pdia6, Pdlim5, Peg10, Peli2, Penk, Pex5l, Phlda1, Phtf2, Pigq,
Pik3r1, Pitpnc1, Pja1, Pknox2, Pla2g4a, Plat, Pls3, Polr2b, Ppm1d, Ppm1l, Ppme1, Ppp1r16b, Praf2, Prickle2, Prkar1a, Prkg1, Prxl2a, Pspc1, Ptch1, Ptchd1, Ptgs2, Ptprn2, Pygm, Rarb, Rasgef1b,
Reck, Rerg, Rgl1, Rgs5, Cck, Rlig1, Robo2, Ror2, Rora, Rtn3, Samd4, Saraf, Sash1, Sbno1, Scoc, Scrn3, Scube1, Sdc2, Sele, Sema3d, Serinc1, Serpinh1, Serpini1, Sez6l, Sfrp1, Sh3kbp1,
Sik2, Slc1a3, Slc24a3, Slc26a2, Slc26a7, Slc2a10, Slc37a2, Slc4a1, Slc4a11, Slc6a15, Slc8a3, Slc9d1, Smc2, Smc3, Smg8, Snca, Sncaip, Sostdc1, Spred1, Spry4, St8sia2, Stard13, Stk10, Strip2, Sugct,
Supt6, Svep1, Syn2, Tcf21, Tfdp2, Tfpi, Thbs1, Thbs2, Thrb, Tiam2, Tll1, Tmem100, Tmem25, Tmem33, Tmem38b, Tmem45a, Tmem47, Tmx4, Tnc, Tnfsf15, Tnn, Tnxb, Tom1l2, Tpr, Trim17,
Trpa1, Tshz3, Tspan7, Tubb6, Ubxn2b, Usp15, Usp48, Ust, Utp4, Utrn, Vbp1, Vcan, Vps26a, Vstm4, Wnt11, Wnt2, Wnt5a, Wscd2, Zbtb2, Zeb2, Zfp326, Zfp366, Zfp541, ZNF189

Study: GSE195786
